Organism: Homo sapiens
Source: Harmonizome dataset Carcinogenome Chemical Perturbation Carcinogenicity Signatures
Set type: small molecule perturbation
Association: gene-small molecule perturbation associations by differential expression of gene following small molecule perturbation
Measurement: gene expression by L1000 assay

Increased expression (27):
MLLT11, IKBKE, MYLK, CHMP6, GPATCH8, MOK, RPP38, CIAO3, E2F2, GPER1, LSR, SRC, DCUN1D4, UBQLN2, PPARG, NR3C1, HERC6, STK10, CCL2, HLA-DRA, INPP4B, KCNK1, ADGRE5, NENF, JADE2,
CEP57, DACT1

Decreased expression (28):
PCNA CNDP2 CCNB2 GNAS ADI1 GOLT1B DSG2 CASP7 YTHDF1 HSD17B11 DNM1L CCDC86 ENOPH1 CD320 MAPK13 DNAJA3 NT5DC2 ST6GALNAC2 TTLL7 POLR2I SNX11 SNRPD3 EGF LOC124907782 RCAN3
VTA1 BNIP3L ZDHHC14

Gene set: CRCGN014_HEPG2_24H:H12
nifedipine 40.0 um perturbation at 24 h in HEPG2 (Carcinogenome)
